CPC019 HA1E 6H-BRD-K74486276-10.0
Homo sapiens, Enrichr library LINCS L1000 Chem Pert

Set type: genes differentially expressed after treatment with a drug or compound
Resource: https://clue.io/

Up-regulated or higher (110):
ALMS1, ADAM17, KCND2, CCR9, APMAP, HLA-DRA, MNAT1, DSP, ARHGAP11A, ALOX5AP, COL1A1, CCL17, FRZB, ABCA5, NOLC1, FERMT2, PXMP2, CALHM2, CMAS, NRIP3, ACO2, ATAD2, HES1, NR3C1, RBM6,
ITCH, ARID1A, CA12, BIN3-IT1, CCL5, ERG28, HNRNPH2, ASPH, ALPK1, GGA2, ATP6V0C, ING1, CCDC25, FLAD1, ELK4, JMJD7, P2RY2, ACKR4, DSG2, RETREG2, DRD1, TMEM230, TBC1D1, CACYBP, CTRL,
GNAI3, DEXI, EHMT1, DENR, CDC14B, ARHGAP28, MTHFD2, CTSE, EDA, ARPC2, DLEC1, CANX, GSDME, GBE1, EI24, BFSP1, IPO9, DNAJB4, GP2, GZMK, HLTF, CCHCR1, KIAA0509, NOTCH1, INF2,
CLCA2, ABCA6, HSPG2, ATXN10, AFF1, PLEKHH3, FLT1, DCAF11, C5, BATF, CDH2, DOCK6, NAXD, DPT, CHMP3, ALDH7A1, IL6ST, FAM53B, FAM149B1, RAP1GAP, KAT8, ITGA8, APOE, SGF29, CBFA2T2,
ASMTL, ENPP1, CRISP1, COPZ1, CMKLR1, ARHGEF3, KRT31, EYA2, AURKA, ETF1

Down-regulated or lower (22):
- ATP2B4 (ATPase plasma membrane Ca2+ transporting 4)
- BABAM2 (BRISC and BRCA1 A complex member 2)
- GPRASP3 (G protein-coupled receptor associated sorting protein family member 3)
- GTF2E2 (general transcription factor IIE subunit 2)
- TMEM258 (transmembrane protein 258)
- DYNLL1 (dynein light chain LC8-type 1)
- GNAI2 (G protein subunit alpha i2)
- CUL9 (cullin 9)
- FZD7 (frizzled class receptor 7)
- CPSF6 (cleavage and polyadenylation specific factor 6)
- TERF2IP (TERF2 interacting protein)
- STAMBP (STAM binding protein)
- ATXN10 (ataxin 10)
- BTN2A2 (butyrophilin subfamily 2 member A2)
- SNHG20 (small nucleolar RNA host gene 20)
- HERC6 (HECT and RLD domain containing E3 ubiquitin protein ligase family member 6)
- CRYZ (crystallin zeta)
- ACSL5 (acyl-CoA synthetase long chain family member 5)
- EIF5B (eukaryotic translation initiation factor 5B)
- KRT19P2 (keratin 19 pseudogene 2)
- DUT (deoxyuridine triphosphatase)
- ANO1 (anoctamin 1)
